BRD-K43389698_BMS-387032_LNCAP_24_h_1.11_um
Homo sapiens, Harmonizome dataset LINCS L1000 CMAP Signatures of Differentially Expressed Genes for Small Molecules

Set type: small molecule perturbation
Association: gene-small molecule associations by differential expression of gene following small molecule perturbation
Measurement: gene expression by L1000 assay

Increased expression (128):
1060P11.3 A2M ACTA2 ALDH5A1 ALOX5 ALOX5AP AP3S1 APOBEC3G AQP1 AQP9 BHLHE40 C6orf62 CADM1 CCN1 CDC42 CES1 CETN2 CHI3L1 COL1A1 COL1A2 COL3A1 COL5A2 COL6A3 COPZ2 CPB1
CSRP2 CXCL8 CYB5A CYBB CYBRD1 CYFIP2 CYP4B1 DDOST EGR1 ENPP2 EPCAM EPHX1 ESR1 EZR FABP5 FCER1G FGFR3 FOLR1 G0S2 GMPR GPNMB GPX3 GSTA1 GSTP1 GUSBP3
H1-2 HLA-B HLA-C HLA-DQA1 HLA-DRA HLA-F HLA-G HP IFI27 IFI30 IFI6 IFITM1 IGFBP2 IGFBP7 IKZF1 IL13RA2 INPP5F IQCK ISG15 LAMP3 LGALS3 LGALS3BP LYN METRN MME
MMP9 MSN MXRA7 MYLK NPL NR2F1 PCK1 PHACTR1 PIR PLEKHB1 PLSCR3 PLTP PRKAR2B PRSS21 PSPH QDPR RARRES2 RBP1 RGCC RGS5 RIDA RUBCNL S100A1 S100A11 SCGB1A1
SERPINA1 SERPINE2 SERPINF1 SERPING1 SFRP4 SFTPB SFTPC SNX10 SPARC SPP1 SPRED2 ST6GALNAC2 STC1 TCL1A TERT THBS2 TIMP3 TMBIM6 TMEM176A TMEM176B TMSB15A TNFRSF21 TSPAN1 TTC3 UCHL1
WFDC2 WIF1 XIST

Decreased expression (88):
- LYSET (lysosomal enzyme trafficking factor)
- S100A7 (S100 calcium binding protein A7)
- MB (myoglobin)
- ZHX2 (zinc fingers and homeoboxes 2)
- DDIT4 (DNA damage inducible transcript 4)
- DNAJC12 (DnaJ heat shock protein family (Hsp40) member C12)
- DKK1 (dickkopf Wnt signaling pathway inhibitor 1)
- DPH2 (diphthamide biosynthesis 2)
- TOMM70 (translocase of outer mitochondrial membrane 70)
- IMP3 (IMP U3 small nucleolar ribonucleoprotein 3)
- CHORDC1 (cysteine and histidine rich domain containing 1)
- AKAP1 (A-kinase anchoring protein 1)
- TFAM (transcription factor A, mitochondrial)
- DNAJA1 (DnaJ heat shock protein family (Hsp40) member A1)
- GRB10 (growth factor receptor bound protein 10)
- NOL11 (nucleolar protein 11)
- SLC38A1 (solute carrier family 38 member 1)
- ATP1B1 (ATPase Na+/K+ transporting subunit beta 1)
- LIMCH1 (LIM and calponin homology domains 1)
- SOX11 (SRY-box transcription factor 11)
- FEN1 (flap structure-specific endonuclease 1)
- CHMP7 (charged multivesicular body protein 7)
- NAV2 (neuron navigator 2)
- TES (testin LIM domain protein)
- HSPH1 (heat shock protein family H (Hsp110) member 1)
- RNPS1 (RNA binding protein with serine rich domain 1)
- ZNF185 (zinc finger protein 185 with LIM domain)
- VGLL4 (vestigial like family member 4)
- PLPP3 (phospholipid phosphatase 3)
- USP1 (ubiquitin specific peptidase 1)
- UBR7 (ubiquitin protein ligase E3 component n-recognin 7)
- CEBPA (CCAAT enhancer binding protein alpha)
- NRN1 (neuritin 1)
- CENPA (centromere protein A)
- DNAJB1 (DnaJ heat shock protein family (Hsp40) member B1)
- FASTKD5 (FASTK mitochondrial RNA regulator 5)
- HPGD (15-hydroxyprostaglandin dehydrogenase)
- MAT2A (methionine adenosyltransferase 2A)
- PROM1 (prominin 1)
- HMGCR (3-hydroxy-3-methylglutaryl-CoA reductase)
- CCNB2 (cyclin B2)
- DUSP5 (dual specificity phosphatase 5)
- HSPA8 (heat shock protein family A (Hsp70) member 8)
- CCNA2 (cyclin A2)
- PRP4K (pre-mRNA processing factor kinase PRP4K)
- LXN (latexin)
- MYC (MYC proto-oncogene, bHLH transcription factor)
- KEAP1 (kelch like ECH associated protein 1)
- TFAP2B (transcription factor AP-2 beta)
- CNOT7 (CCR4-NOT transcription complex subunit 7)
- IKBKE (inhibitor of nuclear factor kappa B kinase subunit epsilon)
- S100A8 (S100 calcium binding protein A8)
- HOXC6 (homeobox C6)
- ABCF3 (ATP binding cassette subfamily F member 3)
- IARS2 (isoleucyl-tRNA synthetase 2, mitochondrial)
- ERBB2 (erb-b2 receptor tyrosine kinase 2)
- GNL3 (G protein nucleolar 3)
- DEGS1 (delta 4-desaturase, sphingolipid 1)
- CXCL12 (C-X-C motif chemokine ligand 12)
- PNP (purine nucleoside phosphorylase)
- APOD (apolipoprotein D)
- CDC25B (cell division cycle 25B)
- MYBPC1 (myosin binding protein C1)
- SLC7A1 (solute carrier family 7 member 1)
- B3GNT1
- RPL39L (ribosomal protein L39 like)
- TPBG (trophoblast glycoprotein)
- SLC39A14 (solute carrier family 39 member 14)
- TMEM97 (transmembrane protein 97)
- ZFP36L2 (ZFP36 like 2 zinc finger CCCH-type)
- KCNN2 (potassium calcium-activated channel subfamily N member 2)
- RAB14 (RAB14, member RAS oncogene family)
- CANT1 (calcium activated nucleotidase 1)
- PDZRN3 (PDZ domain containing ring finger 3)
- SLC38A2 (solute carrier family 38 member 2)
- CCNE2 (cyclin E2)
- H2AX (H2A.X variant histone)
- ATMIN (ATM interactor)
- ALCAM (activated leukocyte cell adhesion molecule)
- NET1 (neuroepithelial cell transforming 1)
- NFIB (nuclear factor I B)
- TOX3 (TOX high mobility group box family member 3)
- DLGAP5 (DLG associated protein 5)
- GAS1 (growth arrest specific 1)
- CDC20 (cell division cycle 20)
- XBP1 (X-box binding protein 1)
- KRT7 (keratin 7)
- TOB1 (transducer of ERBB2, 1)
